# BI-2536

Organism: Homo sapiens
Source: Enrichr library LINCS L1000 Chem Pert Consensus Sigs
Set type: genes differentially expressed after treatment with a drug or compound
Resource: https://maayanlab.cloud/sigcom-lincs/#/Download

Up-regulated or higher (238):
AACS, ABCC10, ACLY, ACSL3, ADCY9, ADI1, AK1, AKAP8L, AKIRIN1, AKR7A2, AKT1, ALB, ALDOC, ARG2, ATP1B3, ATP2A3, ATP5IF1, ATP6V0D1, AURKA, BCAP31, BIRC5, BRD2, BUB1, CACNA2D2, CADM1,
CALCA, CAP1, CAV1, CCDC85B, CCDC92, CCNB2, CD9, CDC20, CDC25B, CDCA8, CDH1, CDKN1A, CDKN3, CEMIP2, CENPE, CENPF, CHD4, CHMP4A, CIRBP, CKS2, CLIC3, CLSTN1, COL4A5, CORO1C, CRK,
CSTB, CYBA, CYP51A1, DAAM1, DAG1, DAPK1, DDX3X, DEPDC1, DHCR24, DHCR7, DLGAP5, DLK1, DMBT1, DNAJC6, DUSP14, EEF1A2, EIF4G3, EIF5B, ENAH, EZR, FADS2, FAM117A, FAM50A, FBXO21, FDFT1,
FDPS, FGFR3, FKBP1B, FLNA, FTH1, FUCA1, FYN, FZD5, G3BP1, G6PD, GLG1, GM2A, GMPR, GNAI2, GNB1, GPNMB, GPRC5A, GSTM3, HEPH, HMG20B, HMGCR, HMGCS1, HMMR, HSD17B12, HSP90AA1,
ID1, ID2, IDI1, IER5, IL13RA2, INPP4A, INSIG1, ITGA6, JAK1, JPT1, KCNK3, KIF20A, KIF2C, KPNA2, LAGE3, LAMP5, LASP1, LBP, LGMN, LPIN1, LRCH4, LRPAP1, LSS, MAP1LC3B, MAP2K2,
MARCKSL1, MAST2, MICAL1, MKI67, MKNK2, MSMO1, MT1G, MT1X, MYBL1, MYCBP2, MYO5A, NADK, NDNF, NEFH, NEU1, NLRP2, NOSIP, NPL, NPTX2, NTS, NXN, ODC1, OSBPL10, OSBPL3, OSR2,
PAPSS1, PAX5, PBX3, PCDH9, PDPK1, PEBP1, PEG10, PHLDA2, PIEZO1, PIP5K1B, PLK1, PLK2, POR, PPP1CC, PPP3CA, PRAF2, PRDX1, PRKAR2B, PSME4, PTCH1, PTGDS, PTTG1, PTTG1IP, RABEP2, RBM38,
RBM6, RCOR1, RGS13, RHOB, RPS4Y1, RPS6KA2, RRAGC, RRBP1, RSRP1, SC5D, SCD, SDC2, SERINC5, SERPINA3, SERPINA5, SERPINI1, SFPQ, SGPP1, SH3BGRL, SIK1, SLC25A4, SMARCA5, SMC4, SQLE, SQSTM1,
STUB1, STXBP1, TACC3, TAX1BP3, TCL1A, TENT5A, TEX2, TFF1, THOC2, TIMELESS, TIPARP, TLE1, TM7SF2, TMEM50A, TOB1, TPD52L1, TPST2, TRIB2, TSNAX, TSPAN13, TSPAN3, TUBA1A, TUBB2A, TUBB3, TUBB4B,
TUBB6, TXNRD1, UBE2S, UNC13B, VAMP1, VAMP3, VCL, VCP, WASHC4, XK, YKT6, ZCCHC14, ZNF331

Down-regulated or lower (244):
ABLIM1, ACAA2, ACSL5, ACTA2, ACTL6A, ADH1C, ADORA2B, AHR, AKT3, ALDH1A1, ALDH1A3, ALDH3A1, ALG5, AMACR, ANG, ANK2, ANXA1, APH1A, APOBEC3G, APOL3, APOL6, AQP3, ARAP3, ARHGDIB, ARHGEF2,
ARMCX6, ASPA, ATF1, B4GALT5, B4GAT1, BATF3, BBOX1, BET1, BEX4, BHLHE41, BHMT, BRIX1, BTN3A1, C1R, C1RL, C1S, CA12, CASP4, CBR3, CCL2, CCNB1IP1, CCND2, CD200, CD3D, CDC45,
CDH6, CDK4, CEACAM6, CFB, CFLAR, COL1A2, COL3A1, COL6A3, COMT, CP, CSTA, CTSF, CXCL10, CXCL14, CXCL6, CXCL8, CYP2J2, DCTPP1, DDX60, DECR1, DEFB1, ECHDC2, EEF1AKMT3, EGFL6, EMP1,
ENPEP, EREG, ERG, ERGIC3, F12, F2RL1, FHL2, FKBP10, FLOT1, FLT1, FMOD, FOXO4, FXYD5, GATM, GBP1, GBP2, GNG11, GNPDA1, GOLT1B, GUCY1A1, HAX1, HDGF, HMGA2, HMGCS2, HMOX1,
HOMER3, HOPX, HOXB2, HOXB7, HS3ST1, ICAM3, IFI16, IFI44, IFIT3, IFIT5, IFITM1, IFITM2, IFRD2, IGFBP3, IKBKE, IL1B, IL2RB, INHBA, ITM2A, JADE2, KDELR3, LOX, LPAR1, LPGAT1, LY6D,
LY6E, LYRM4, MAFB, MANSC1, MCM2, MCM5, MCM6, MDK, METTL18, MFAP2, MLLT11, MPO, MRPL48, MRPL9, MRPS35, MTHFD1, MTMR2, MUC16, MXI1, MXRA5, MYC, N4BP2L2, NDRG2, NETO2, NME4,
NMI, NOP53, NOTCH3, NREP, NUCB2, NXT1, PARP2, PCOLCE, PDLIM2, PHGDH, PKIG, PLAAT4, PLAC8, PLBD1, PLPP2, PNMA2, POGLUT2, POLE2, POSTN, PPP1R11, PRDX3, PRELID3B, PRIM1, PSMB8, PSMB9,
PTGES, PTGS2, PTN, PYCR1, RAB13, RAB25, RAD51AP1, RAP1GAP, RASGRP1, RBM48, RCN1, RFC4, RHOBTB1, RNASE2, RNF167, RPL26, RTP4, S100A2, S100P, SERPINB2, SERPING1, SGCE, SLC11A2, SLC25A37, SLC27A2,
SLC2A10, SLURP1, SMAGP, SORBS2, SORBS3, SPARCL1, SPART, SPATS2L, SPINK5, SPRY1, SPRY2, SRPX2, SSPN, STEAP1, TARP, TCEAL9, TFPI, TFPI2, TLE2, TLR3, TMEM176A, TMEM176B, TNFAIP6, TNFRSF11B, TNFSF10,
TOPBP1, TRIB3, TRIP6, TSC22D3, TSKU, TSPAN4, TSPAN6, TSPO, UBE2E3, UBE2L6, UGT2B28, UQCRH, VCAM1, VCAN, WFDC2, WNT5A, XBP1, ZDHHC6, ZNF232
